CPC006 A549 24H-BRD-K68548958-20.0
Homo sapiens, Enrichr library LINCS L1000 Chem Pert

Set type: genes differentially expressed after treatment with a drug or compound
Resource: https://clue.io/

Up-regulated or higher (92):
- CDH3 (cadherin 3)
- CCL25 (C-C motif chemokine ligand 25)
- NUSAP1 (nucleolar and spindle associated protein 1)
- HUS1 (HUS1 checkpoint clamp component)
- ARPC2 (actin related protein 2/3 complex subunit 2)
- HNRNPDL (heterogeneous nuclear ribonucleoprotein D like)
- DMWD (DM1 locus, WD repeat containing)
- MAP2K5 (mitogen-activated protein kinase kinase 5)
- SLC35A1 (solute carrier family 35 member A1)
- ASIC2 (acid sensing ion channel subunit 2)
- IKBKB (inhibitor of nuclear factor kappa B kinase subunit beta)
- TRIM13 (tripartite motif containing 13)
- NR4A3 (nuclear receptor subfamily 4 group A member 3)
- ITGB3BP (integrin subunit beta 3 binding protein)
- SYK (spleen associated tyrosine kinase)
- HUNK (hormonally up-regulated Neu-associated kinase)
- HDAC6 (histone deacetylase 6)
- GUCA1A (guanylate cyclase activator 1A)
- BAP1 (BRCA1 associated deubiquitinase 1)
- PRCP (prolylcarboxypeptidase)
- NPM1 (nucleophosmin 1)
- PTK2B (protein tyrosine kinase 2 beta)
- AP1S1 (adaptor related protein complex 1 subunit sigma 1)
- FOXC2 (forkhead box C2)
- TGFB2 (transforming growth factor beta 2)
- BTD (biotinidase)
- FRY (FRY microtubule binding protein)
- PWP1 (PWP1 homolog, endonuclein)
- CHD1L (chromodomain helicase DNA binding protein 1 like)
- AP2S1 (adaptor related protein complex 2 subunit sigma 1)
- HNF4G (hepatocyte nuclear factor 4 gamma)
- MSX1 (msh homeobox 1)
- FNBP1 (formin binding protein 1)
- ARIH1 (ariadne RBR E3 ubiquitin protein ligase 1)
- C11orf71 (chromosome 11 open reading frame 71)
- HTATSF1 (HIV-1 Tat specific factor 1)
- ASRGL1 (asparaginase and isoaspartyl peptidase 1)
- INHBE (inhibin subunit beta E)
- ARHGEF3 (Rho guanine nucleotide exchange factor 3)
- CYLD (CYLD lysine 63 deubiquitinase)
- REG1CP (regenerating family member 1 gamma, pseudogene)
- DSN1 (DSN1 component of MIS12 kinetochore complex)
- SLC27A3 (solute carrier family 27 member 3)
- ARID5B (AT-rich interaction domain 5B)
- UBE2C (ubiquitin conjugating enzyme E2 C)
- DDIT4 (DNA damage inducible transcript 4)
- ANKRD10 (ankyrin repeat domain 10)
- AURKA (aurora kinase A)
- CA4 (carbonic anhydrase 4)
- KIF5C (kinesin family member 5C)
- ME2 (malic enzyme 2)
- APBA1 (amyloid beta precursor protein binding family A member 1)
- UTP14A (UTP14A small subunit processome component)
- AQP1 (aquaporin 1 (Colton blood group))
- TAF4 (TATA-box binding protein associated factor 4)
- KXD1 (KxDL motif containing 1)
- TLCD3A (TLC domain containing 3A)
- DDB1 (damage specific DNA binding protein 1)
- CASP5 (caspase 5)
- AKR1B1 (aldo-keto reductase family 1 member B)
- UBQLN2 (ubiquilin 2)
- CASP1 (caspase 1)
- ANGPTL2 (angiopoietin like 2)
- RFC2 (replication factor C subunit 2)
- ATPAF2 (ATP synthase mitochondrial F1 complex assembly factor 2)
- EPOR (erythropoietin receptor)
- VWA7 (von Willebrand factor A domain containing 7)
- PPP1CC (protein phosphatase 1 catalytic subunit gamma)
- HFE (homeostatic iron regulator)
- B3GNT1
- APOE (apolipoprotein E)
- HLF (HLF transcription factor, PAR bZIP family member)
- DICER1 (dicer 1, ribonuclease III)
- ASMTL (acetylserotonin O-methyltransferase like)
- CYP3A43 (cytochrome P450 family 3 subfamily A member 43)
- HNRNPL (heterogeneous nuclear ribonucleoprotein L)
- PRAF2 (PRA1 domain family member 2)
- BMP10 (bone morphogenetic protein 10)
- SLC14A2 (solute carrier family 14 member 2)
- CCDC6 (coiled-coil domain containing 6)
- CLDN15 (claudin 15)
- CBX3 (chromobox 3)
- CYP51A1 (cytochrome P450 family 51 subfamily A member 1)
- SEC13 (SEC13 homolog, nuclear pore and COPII component)
- CYP4A11 (cytochrome P450 family 4 subfamily A member 11)
- LAP3 (leucine aminopeptidase 3)
- EZH1 (enhancer of zeste 1 polycomb repressive complex 2 subunit)
- CACNA1G (calcium voltage-gated channel subunit alpha1 G)
- ARHGAP28 (Rho GTPase activating protein 28)
- GZMA (granzyme A)
- CREM (cAMP responsive element modulator)
- CILP (cartilage intermediate layer protein)

Down-regulated or lower (96):
NKAPD1, NR2F6, BLNK, ALDOB, COLEC11, PRB1, DOCK9, CRYBB1, CASKIN2, CADM4, FERMT2, GPRASP3, CACNA1I, CRB1, FXR1, CLDN18, CCL5, CIB2, ERBB2, LBR, USP14, CES1P1, BCAT1, B3GALT1, RBM6,
STAT5B, ATP6V0C, CASQ2, STX4, EVA1B, ATF4, AJAP1, CALU, C14orf93, ZDHHC6, GRB14, ITGB3, ALDOA, EHMT1, XBP1, ATP5PD, BEGAIN, HLA-DPA1, BMAL1, CAPN3, PLEKHJ1, PRKACA, CCL18, ACSL5, HESX1,
DHX9, AKR1C1, CALM3, CDKL3, RPAP1, BBIP1, GNG5, CD4, NT5DC2, ZNF821, GPRC5B, CLSTN1, ELAVL4, BLOC1S1, CSF1, GADD45B, KCND3, MISP, CLEC7A, GZMK, PMAIP1, DECR2, CALM1, DHRS2, SSBP2,
METTL4, ARMH3, DIMT1, CR2, KDSR, SHB, AURKA, ATP6V1D, CCDC92, ZNF83, ALDH1A2, FLAD1, GLCE, GLRX, NOC2L, TRIM2, CLEC1B, CYP1A1, TOR1A, ADAM3A, MFNG
